# CPC006 PC3 6H-akt inhibitor iv-10.0

Organism: Homo sapiens
Source: Enrichr library LINCS L1000 Chem Pert
Set type: genes differentially expressed after treatment with a drug or compound
Resource: https://clue.io/

Up-regulated or higher (161):
ZSCAN5A, INF2, AP2S1, ACSF2, DTNA, DYNLT3, HMGA2, DDX28, MPZL1, ZFAND5, MARK1, MACO1, IKBKE, GLO1, DYNC1LI2, IFNW1, HNRNPR, USP6NL, TG, CA3, REEP4, DDX31, SMYD3, ABR, CHD5,
PTGDR, DPT, DNMT1, PTPN13, IGHM, TALDO1, CAPN10, NR0B1, C5, NFKBIB, PLCE1, KLHL26, KCND3, NSUN6, PAX4, APOOL, SLC29A1, FAIM, ARID5B, EI24, ZNF79, CUL9, RPAIN, KAT8, KLHL35,
DICER1, NSUN5, TANC2, ZWILCH, MMP11, C2CD5, SASH3, NQO2, UCP3, ARHGAP19, HACL2, AKR1C2, PPP1R14B, IBTK, PRAMEF11, COPS8, IGHMBP2, EDA, SIGLEC7, SYDE1, CACNG5, PCNX1, ZNF787, AKR1C3, NDN,
ZXDB, TGFB2, ELN, CLIP1, BIN1, NPTN, ZSCAN2, HNF4G, CPD, ZXDC, PTK2B, MTMR2, MOCS2, DYRK2, P2RX5, IQCH, ITGB1BP2, NR0B2, H2BC4, PRDM10, KBTBD11, SFRP1, RIMS2, L1CAM, NPEPL1,
TBC1D1, DNMT3L, EMC7, ATP2B1, CCND2, YIF1B, LAP3, ZSWIM1, IDUA, PHKB, HAVCR1, ATP5PF, IVNS1ABP, CAV2, NOTCH1, PLXDC1, ITPR1, ARHGEF18, PCLAF, NCAPD2, CDH3, PTPRJ, ZSCAN18, HSP90B1, RREB1,
CYP51A1, AFF1, MLNR, WSB2, NPAS2, ZNHIT2, IFI44L, UBE2C, TAF1A, FZD3, LMO4, TXNRD2, IL16, FOXC2, GPR107, HSPH1, PRDM16, RPA1, ATP5F1D, WNT7A, DTX2, ZNF512B, APOE, NPHP4, ADH5,
ZNF148, HSPA1L, SMC1A, PROM1, ZNHIT3, FAH, ITSN1, ZNHIT6, IFNGR1, ZWINT, OR10J1

Down-regulated or lower (97):
- AURKA (aurora kinase A)
- CUL3 (cullin 3)
- STAT5B (signal transducer and activator of transcription 5B)
- AGRP (agouti related neuropeptide)
- MAPKAPK2 (MAPK activated protein kinase 2)
- LYRM1 (LYR motif containing 1)
- CREBBP (CREB binding lysine acetyltransferase)
- ADCY1 (adenylate cyclase 1)
- BABAM2 (BRISC and BRCA1 A complex member 2)
- RNH1 (ribonuclease/angiogenin inhibitor 1)
- GPX1 (glutathione peroxidase 1)
- STK25 (serine/threonine kinase 25)
- ABCD1 (ATP binding cassette subfamily D member 1)
- CAPNS1 (calpain small subunit 1)
- APOC4 (apolipoprotein C4)
- ATXN2 (ataxin 2)
- CENPM (centromere protein M)
- RECK (reversion inducing cysteine rich protein with kazal motifs)
- FRMD8 (FERM domain containing 8)
- BLVRA (biliverdin reductase A)
- CTTN (cortactin)
- FOXA2 (forkhead box A2)
- ADGRB3 (adhesion G protein-coupled receptor B3)
- CAPRIN1 (cell cycle associated protein 1)
- API5 (apoptosis inhibitor 5)
- ATP4A (ATPase H+/K+ transporting subunit alpha)
- CYP2A7 (cytochrome P450 family 2 subfamily A member 7)
- ABCG1 (ATP binding cassette subfamily G member 1)
- ALMS1 (ALMS1 centrosome and basal body associated protein)
- CUL1 (cullin 1)
- HGFAC (HGF activator)
- AVPR1A (arginine vasopressin receptor 1A)
- DEGS1 (delta 4-desaturase, sphingolipid 1)
- ATXN7L1 (ataxin 7 like 1)
- DEPDC5 (DEP domain containing 5, GATOR1 subcomplex subunit)
- CXCR3 (C-X-C motif chemokine receptor 3)
- ASGR2 (asialoglycoprotein receptor 2)
- STX4 (syntaxin 4)
- BBS4 (Bardet-Biedl syndrome 4)
- GAP43 (growth associated protein 43)
- HPCAL4 (hippocalcin like 4)
- BTBD7 (BTB domain containing 7)
- CCND3 (cyclin D3)
- DEPDC1 (DEP domain containing 1)
- MTERF3 (mitochondrial transcription termination factor 3)
- RUVBL1 (RuvB like AAA ATPase 1)
- CLCN4 (Cl-/H+ antiporter 4)
- RPN1 (ribophorin I)
- FBXO38 (F-box protein 38)
- ARL3 (ARF like GTPase 3)
- CBX8 (chromobox 8)
- BRCA2 (BRCA2 DNA repair associated)
- DDX21 (DExD-box helicase 21)
- RXYLT1 (ribitol xylosyltransferase 1)
- RALA (RAS like proto-oncogene A)
- ABLIM1 (actin binding LIM protein 1)
- BCLAF1 (BCL2 associated transcription factor 1)
- TRIM2 (tripartite motif containing 2)
- ANO10 (anoctamin 10)
- FH (fumarate hydratase)
- IFNA2 (interferon alpha 2)
- ANXA5 (annexin A5)
- RHOV (ras homolog family member V)
- AMBN (ameloblastin)
- PSME2 (proteasome activator subunit 2)
- SMC4 (structural maintenance of chromosomes 4)
- DLEC1 (DLEC1 cilia and flagella associated protein)
- DYNLL1 (dynein light chain LC8-type 1)
- ATP4B (ATPase H+/K+ transporting subunit beta)
- LSM5 (LSM5 homolog, U6 small nuclear RNA and mRNA degradation associated)
- OXCT1 (3-oxoacid CoA-transferase 1)
- EGFR (epidermal growth factor receptor)
- ALX4 (ALX homeobox 4)
- CPNE6 (copine 6)
- NGRN (neugrin, neurite outgrowth associated)
- ACSBG1 (acyl-CoA synthetase bubblegum family member 1)
- ARHGAP33 (Rho GTPase activating protein 33)
- CPNE1 (copine 1)
- HROB (homologous recombination factor with OB-fold)
- CDH19 (cadherin 19)
- DRAM1 (DNA damage regulated autophagy modulator 1)
- CSH1 (chorionic somatomammotropin hormone 1)
- CNOT4 (CCR4-NOT transcription complex subunit 4)
- EED (embryonic ectoderm development)
- BCAT1 (branched chain amino acid transaminase 1)
- ACVRL1 (activin A receptor like type 1)
- GYPA (glycophorin A (MNS blood group))
- ARMC9 (armadillo repeat containing 9)
- AKR1C1 (aldo-keto reductase family 1 member C1)
- GNPTAB (N-acetylglucosamine-1-phosphate transferase subunits alpha and beta)
- DDX3X (DEAD-box helicase 3 X-linked)
- NUP133 (nucleoporin 133)
- EIF5A (eukaryotic translation initiation factor 5A)
- SESN1 (sestrin 1)
- SIRAL2 (SIR2 antiphage like 2)
- NUS1P3 (NUS1 pseudogene 3)
- EVA1B (eva-1 homolog B)
